# LJP006 HME1 3H-radicicol-10

Organism: Homo sapiens
Source: Enrichr library LINCS L1000 Chem Pert
Set type: genes differentially expressed after treatment with a drug or compound
Resource: https://clue.io/

Up-regulated or higher (119):
EPRS1, RBP4, HBEGF, SLC2A3, ATF4, GARS1, EGR2, ATF3, COL11A1, PSAT1, PROM1, PTGS2, PSPH, HSPA6, HSPA8, KLHL21, CD55, KDELR3, ME1, NFIL3, PIK3R1, JMJD6, HNMT, DDX10, SLC16A7,
NRBF2, SLC38A2, DNAJB4, EGR1, KLF2, GULP1, IGHM, NR4A1, BHLHE40, CNPY3, INSIG1, ARHGEF2, GABARAPL1, CDKN1A, CBX4, SERPINH1, GALNT3, LDLR, CHAC1, CLDN10, IDI1, DNAJA1, INHBE, CHORDC1, FOS,
HSP90B1, BCAT1, EGR3, ZFP36, FOSB, UGDH, CEMIP, HERPUD1, DAPK1, HSPH1, ASNS, BAG3, FKBP11, C1GALT1, DNAJB1, LEF1, NTS, FOSL2, CTH, KRCC1, MAFF, ZBTB18, XBP1, TSC22D3, IFRD1,
TWIST1, ERBIN, KCTD5, PPP1R15A, ALDH2, HSPA1A, DUSP2, HYOU1, MCL1, TOB1, MPPED2, DNAJB9, TRIB3, GDF15, DDIT3, HSPA9, SLC7A11, NR4A2, DNTT, FBXL12, MAN1A1, WIPI1, HMGCR, LRIF1, TNFRSF11B,
STC2, HMGCS1, PDE4DIP, SLC31A1, HLA-DPB1, CHI3L1, MSMO1, JUND, ARG2, FKBP14, PMAIP1, MAP1LC3B, C4BPB, GLRX, HMOX1, ZNF274, RRAGD, IER2, IQGAP2

Down-regulated or lower (85):
- A2M (alpha-2-macroglobulin)
- ACP5 (acid phosphatase 5, tartrate resistant)
- ADRB2 (adrenoceptor beta 2)
- AKAP12 (A-kinase anchoring protein 12)
- APP (amyloid beta precursor protein)
- AQP1 (aquaporin 1 (Colton blood group))
- ARHGAP29 (Rho GTPase activating protein 29)
- ARL6IP5 (ARF like GTPase 6 interacting protein 5)
- AXL (AXL receptor tyrosine kinase)
- B4GALT5 (beta-1,4-galactosyltransferase 5)
- BEX1 (brain expressed X-linked 1)
- BHLHE41 (basic helix-loop-helix family member e41)
- BIRC3 (baculoviral IAP repeat containing 3)
- CALD1 (caldesmon 1)
- CAMK2N1 (calcium/calmodulin dependent protein kinase II inhibitor 1)
- CAV1 (caveolin 1)
- CCL20 (C-C motif chemokine ligand 20)
- CCNE2 (cyclin E2)
- CCNF (cyclin F)
- CD47 (CD47 molecule)
- CD93 (CD93 molecule)
- CDCA4 (cell division cycle associated 4)
- CFLAR (CASP8 and FADD like apoptosis regulator)
- COL4A2 (collagen type IV alpha 2 chain)
- COL4A5 (collagen type IV alpha 5 chain)
- CTSB (cathepsin B)
- CXCL13 (C-X-C motif chemokine ligand 13)
- CXCL2 (C-X-C motif chemokine ligand 2)
- DKK3 (dickkopf Wnt signaling pathway inhibitor 3)
- DUSP4 (dual specificity phosphatase 4)
- ELK3 (ETS transcription factor ELK3)
- FEZ1 (fasciculation and elongation protein zeta 1)
- GGT1 (gamma-glutamyltransferase 1)
- HMGA2 (high mobility group AT-hook 2)
- HOPX (HOP homeobox)
- HOXA5 (homeobox A5)
- ICAM1 (intercellular adhesion molecule 1)
- IFT57 (intraflagellar transport 57)
- IGFBP2 (insulin like growth factor binding protein 2)
- IGFBP7 (insulin like growth factor binding protein 7)
- ITGAE (integrin subunit alpha E)
- KLHL9 (kelch like family member 9)
- KYNU (kynureninase)
- LAMP3 (lysosome associated membrane protein 3)
- LAPTM4B (lysosomal protein transmembrane 4 beta)
- LGALS1 (galectin 1)
- LGALS3 (galectin 3)
- LMO3 (LIM domain only 3)
- LPCAT1 (lysophosphatidylcholine acyltransferase 1)
- LTBP1 (latent transforming growth factor beta binding protein 1)
- MEIS1 (Meis homeobox 1)
- MGLL (monoglyceride lipase)
- MGP (matrix Gla protein)
- MGST3 (microsomal glutathione S-transferase 3)
- MPZL2 (myelin protein zero like 2)
- MSMB (microseminoprotein beta)
- MYC (MYC proto-oncogene, bHLH transcription factor)
- NETO2 (neuropilin and tolloid like 2)
- NFIB (nuclear factor I B)
- NFKBIA (NFKB inhibitor alpha)
- PBX3 (PBX homeobox 3)
- PON2 (paraoxonase 2)
- RAPGEF5 (Rap guanine nucleotide exchange factor 5)
- RELB (RELB proto-oncogene, NF-kB subunit)
- RNASE1 (ribonuclease A family member 1, pancreatic)
- RRS1 (regulator of ribosome synthesis 1)
- S100A8 (S100 calcium binding protein A8)
- SDC4 (syndecan 4)
- SERPINF1 (serpin family F member 1)
- SFTPA2 (surfactant protein A2)
- SFTPB (surfactant protein B)
- SFTPC (surfactant protein C)
- SINHCAF (SIN3-HDAC complex associated factor)
- SLC16A3 (solute carrier family 16 member 3)
- SNAP25 (synaptosome associated protein 25)
- SOBP (sine oculis binding protein homolog)
- SRI (sorcin)
- TACSTD2 (tumor associated calcium signal transducer 2)
- TGM2 (transglutaminase 2)
- TLE2 (TLE family member 2, transcriptional corepressor)
- TM4SF1 (transmembrane 4 L six family member 1)
- TNFAIP3 (TNF alpha induced protein 3)
- VWF (von Willebrand factor)
- ZBED2 (zinc finger BED-type containing 2)
- ZBTB16 (zinc finger and BTB domain containing 16)
